# ELK4

Organism: Homo sapiens
Source: Harmonizome dataset CM4AI KOLF21J CRISPRi Gene Perturbation Atlas
Set type: gene perturbation
Association: gene-gene perturbation associations by differential expression of gene A following perturbation of gene B
Measurement: gene expression by RNA-seq

ELK4, ETS-domain protein (SRF accessory protein 1). This gene is a member of the Ets family of transcription factors and of the ternary complex factor (TCF) subfamily. Proteins of the TCF subfamily form a ternary complex by binding to the the serum response factor and the serum reponse element in the promoter of the c-fos proto-oncogene. The protein encoded by this gene is phosphorylated by the kinases, MAPK1 and MAPK8. Several transcript variants have been described for this gene. [provided by RefSeq, Jul 2008] (NCBI Entrez Gene Database, 2005)

Increased expression (222):
KLF5 CAPN11 ZC3H12D AVPR1B SOST KRTAP13-4 GNA15 FAM163A SPMIP9 LCNL1 DCAF12L2 TMPRSS15 SLC9C2 CFHR3 RNF133 TBPL2 FZD1 DNAAF8 SMIM22 TBC1D28 LY6G6D MBD3L3 NANOS2 PRICKLE4 HEATR9
SLC5A9 GNLY SLC46A3 COL20A1 SERPINA10 LILRA2 SCGN TRPV5 IYD CEMP1 UGT1A7 ADAD2 ANKRD34C CXCL2 POSTN CD68 LACTBL1 SOWAHB GMNC S100A5 MEI1 APOA2 PAX4 UGT1A8 ZNF662
NDST4 HES3 NCF1 PNMA5 KRT20 CASP1 RASSF10 GNRH2 FAM240A DDC RAG2 ST6GALNAC1 VN1R1 STMN4 OR2T8 CD79A SLC1A7 SLC7A13 IRAG2 SQOR CFAP97D2 CTXND1 H4C14 H3-7 IHO1
TEX55 CFAP97D1 ANKRD40CL TMPRSS3 ACSL5 RAB36 NHLRC4 FCER2 PSAPL1 PCDHA7 ACTL10 NPFF ATP13A4 LOC390937 MYH13 TBX3 PRR4 IMPG1 DYNLRB2 GATA3 IL16 WNT9B MYOCD VCX3A GJD3
ENPP7 PKDREJ TMPPE PRSS54 TECRL PSORS1C1 CSF1R GH2 RNF224 LRRC74B CLCA1 APOL6 LAMP5 LAMP3 TRPM8 CD28 ERMN CALR3 CCDC185 VNN1 HHLA2 ZNF541 BCO1 NOG RRH
RBMXL3 RSAD2 DSC1 FNDC9 LRRK2 SLC6A13 IL27 MYOZ2 MAS1 NMUR2 STEAP4 OR6J1 NEUROD1 ZC2HC1B SMCO1 FGF9 PPP1R27 ICAM2 PHOX2A KRT15 TAS2R10 IL25 IKZF3 FKBP1C FGF23
SOX30 MYOZ1 GLRB H1-3 SHROOM1 GLIS1 EDAR EPN1 SUMO2 VCL XYLT2 H1-4 KLK7 RPA1 BNIP1 RAB28 CALM1 ZKSCAN3 NUP107 TRAPPC14 CFAP298 KATNAL1 DR1 OR1F1 MARCHF10
CCDC170 DCST2 RBM44 MUCL3 IMPA2 CDH10 CNGB3 EBF4 MRPL21 FGF2 SMG1 ITGAM SLC35E3 TAF6L NPIPB15 HUWE1 UBE2Q1 RNF43 INPP5F REST DPCD KIDINS220 BUB3 CCND1 EPG5
SRP54 PCDHA13 ZNF576 PSEN2 BRMS1L PITPNM1 NDUFS7 CCT2 RRAS2 POM121L2 CUL7 INAFM2 RGS20 FANCD2 TPK1 FBXO16 SIRAL2 LDLRAP1 NUP37 EED ZNF701 ZNF844

Decreased expression (104):
- CHL1 (cell adhesion molecule L1 like)
- TEP1 (telomerase associated protein 1)
- NPNT (nephronectin)
- MMP23B (matrix metallopeptidase 23B)
- RTN4RL1 (reticulon 4 receptor like 1)
- COL8A1 (collagen type VIII alpha 1 chain)
- SULT1A3 (sulfotransferase family 1A member 3)
- SP100 (SP100 nuclear body protein)
- LPAR5 (lysophosphatidic acid receptor 5)
- TBX15 (T-box transcription factor 15)
- ZEB2 (zinc finger E-box binding homeobox 2)
- PTPN7 (protein tyrosine phosphatase non-receptor type 7)
- GDNF (glial cell derived neurotrophic factor)
- BHLHE40 (basic helix-loop-helix family member e40)
- CHRNB4 (cholinergic receptor nicotinic beta 4 subunit)
- LYNX1 (Ly6/neurotoxin 1)
- THRSP (thyroid hormone responsive)
- GPR20 (G protein-coupled receptor 20)
- FAM221B (family with sequence similarity 221 member B)
- SLC30A4 (solute carrier family 30 member 4)
- NFE2 (nuclear factor, erythroid 2)
- IL12A (interleukin 12A)
- BTC (betacellulin)
- GC (GC vitamin D binding protein)
- FGR (FGR proto-oncogene, Src family tyrosine kinase)
- RANBP3L (RAN binding protein 3 like)
- CYS1 (cystin 1)
- CFAP61 (cilia and flagella associated protein 61)
- KLHDC8A (kelch domain containing 8A)
- BGN (biglycan)
- RSPH10B2 (radial spoke head 10 homolog B2)
- PNMA8C (PNMA family member 8C)
- UPK1B (uroplakin 1B)
- HCRT (hypocretin neuropeptide precursor)
- HRH4 (histamine receptor H4)
- AGTR1 (angiotensin II receptor type 1)
- ZFP92 (ZFP92 zinc finger protein)
- ELK4 (ETS transcription factor ELK4)
- OR3A2 (olfactory receptor family 3 subfamily A member 2)
- PLA2G10 (phospholipase A2 group X)
- TBC1D9 (TBC1 domain family member 9)
- C19orf25 (chromosome 19 open reading frame 25)
- RBP2 (retinol binding protein 2)
- ARHGEF7 (Rho guanine nucleotide exchange factor 7)
- IFNGR1 (interferon gamma receptor 1)
- ARHGAP5 (Rho GTPase activating protein 5)
- HSD11B1L (hydroxysteroid 11-beta dehydrogenase 1 like)
- CEP97 (centrosomal protein 97)
- HMX2 (H6 family homeobox 2)
- ERI2 (ERI1 exoribonuclease family member 2)
- C21orf58 (chromosome 21 open reading frame 58)
- ZNF622 (zinc finger protein 622)
- NFAT5 (nuclear factor of activated T cells 5)
- HAPLN1 (hyaluronan and proteoglycan link protein 1)
- STRIP1 (striatin interacting protein 1)
- ULK1 (unc-51 like autophagy activating kinase 1)
- DNAH14 (dynein axonemal heavy chain 14)
- MYH2 (myosin heavy chain 2)
- C20orf203 (chromosome 20 open reading frame 203)
- SPICP3 (Spi-C transcription factor pseudogene 3)
- MAP6D1 (MAP6 domain containing 1)
- ALOX12 (arachidonate 12-lipoxygenase, 12S type)
- CRACR2B (calcium release activated channel regulator 2B)
- SSNA1 (SS nuclear autoantigen 1)
- GPRIN2 (G protein regulated inducer of neurite outgrowth 2)
- SART1 (spliceosome associated factor 1, recruiter of U4/U6.U5 tri-snRNP)
- CNTRL (centriolin)
- LAMTOR3 (late endosomal/lysosomal adaptor, MAPK and MTOR activator 3)
- PDGFRB (platelet derived growth factor receptor beta)
- TTI1 (TELO2 interacting protein 1)
- EIF3B (eukaryotic translation initiation factor 3 subunit B)
- VTI1B (vesicle transport through interaction with t-SNAREs 1B)
- PVALB (parvalbumin)
- FSCN1 (fascin actin-bundling protein 1)
- GALNT18 (polypeptide N-acetylgalactosaminyltransferase 18)
- TARBP1 (tRNA guanosine 2 -O-methyltransferase TARBP1)
- NEURL2 (neuralized E3 ubiquitin protein ligase 2)
- FRMD4B (FERM domain containing 4B)
- KCNS1 (potassium voltage-gated channel modifier subfamily S member 1)
- EFCAB8 (EF-hand calcium binding domain 8)
- CCDC196 (coiled-coil domain containing 196)
- RRN3 (RNA polymerase I transcription factor RRN3)
- PORCN (porcupine O-acyltransferase)
- FBLN5 (fibulin 5)
- CPNE8 (copine 8)
- ZNF687 (zinc finger protein 687)
- LDLRAD3 (low density lipoprotein receptor class A domain containing 3)
- STAM2 (signal transducing adaptor molecule 2)
- STK33 (serine/threonine kinase 33)
- PLAC1 (placenta associated 1)
- CRLF2 (cytokine receptor like factor 2)
- CD79B (CD79b molecule)
- FAM199X (family with sequence similarity 199, X-linked)
- ATP13A2 (ATPase cation transporting 13A2)
- COQ3 (coenzyme Q3, methyltransferase)
- FAM222B (family with sequence similarity 222 member B)
- CDKN1A (cyclin dependent kinase inhibitor 1A)
- SYN3 (synapsin III)
- HES1 (hes family bHLH transcription factor 1)
- C19orf85 (chromosome 19 open reading frame 85)
- RAB14 (RAB14, member RAS oncogene family)
- CYCS (cytochrome c, somatic)
- GPATCH8 (G-patch domain containing 8)
- CREB1 (cAMP responsive element binding protein 1)
